CPC017 HEPG2 6H-pkc-412-10.0
Homo sapiens, Enrichr library LINCS L1000 Chem Pert

Set type: genes differentially expressed after treatment with a drug or compound
Resource: https://clue.io/

Up-regulated or higher (71):
BLVRB FAM149B1 SSTR3 CAPN10 GRID2 RFX1 GPX1 CDH3 PPARG PLXNA1 HYMAI RBM15B ARID5B CA4 DHRS7 ART1 HSD17B11 MVB12B DNTTIP2 ZYX BCL10 CARMIL1 ASRGL1 NALF2 HNRNPH2
HDAC6 GLP2R HGD CLN5 CADM4 JPT2 ADCY9 KCNQ2 ERLIN1 SLC5A6 LAP3 CA14 DDIT4 ZSCAN12 ADH5 ZNF79 BCKDK CEP72 COPZ2 C2CD5 DAP HTR5A KDM4B UTP14A FBXO9
ATXN1 EI24 ALDH3A1 DKK3 PRAF2 ZZEF1 ALPL CYSLTR2 CDHR1 AMIGO2 CASP1 STX1A CPS1 CACNB1 ZSCAN16 AK2 EIF4B AKR1C3 APOE CCR9 CCL17

Down-regulated or lower (33):
FRZB ICAM3 EML3 GOSR1 ITCH TERF2IP AKAP13 PDE4DIP IFT74 SNHG20 AGGF1 ZSCAN2 TAFAZZIN ZNF821 PRY PPP1R17 ULK2 DCAF7 MELK ISL1 FGFR3 HTR3A CALU NUBP2 CACNB2
CWH43 CHST3 PTPRK QKI ZSCAN18 PTK2B KIF17 MLLT11
